Organism: Homo sapiens
Source: Harmonizome dataset Tahoe Therapeutics Tahoe 100M Perturbation Atlas
Set type: drug perturbation
Association: gene-drug perturbation associations by differential expression of gene following drug perturbation
Measurement: gene expression by RNA-seq

Increased expression (100):
LAMC2, MCL1, SLTM, ARRDC3, PLEC, SOD2, CES1, EEF2, MYH9, PPFIA1, ELL2, RPL3, EGFR, NDRG1, SRRM2, LAMB3, HIVEP2, GRB10, PPP6R3, GNPDA1, SPAG9, SMG1, CAMTA1, CYP24A1, FHIP1A,
LAMA4, NCKAP1, DSCAM, HUWE1, OGT, UBC, ANKRD10, CSNK1A1, FZR1, DHFR, GLS2, VMP1, GSK3B, TBC1D22A, DYNC1H1, ZFC3H1, SEMA3C, AGO2, NPTN, PCBP2, ANO6, HNRNPU, SMAD3, CNOT1, CCNL1,
PPP1R15B, KDM6A, CPEB2, USP9X, RPL4, ERRFI1, TOP1, NAMPT, FNIP1, ABTB2, SAMD4A, GCLC, GPRC5A, HYOU1, TNIP1, ADAM17, ATP11A, TMTC2, PPP1R15A, SLC6A6, ZNF638, PAPOLA, ERO1A, JMJD1C, MYO5B,
FAT1, ATP13A3, USP34, FRY, SLC5A3, RBPJ, BCAR3, ACTR3, ANXA5, HDLBP, MGAT5, ZC3H11A, CASC3, PTEN, MACF1, YEATS2, ITGA2, RUNX1, EIF4B, HNRNPDL, ATP2B1, HOOK2, STT3A, NSUN6, HAPSTR1

Decreased expression (100):
- GAPDH (glyceraldehyde-3-phosphate dehydrogenase)
- TMSB10 (thymosin beta 10)
- HSP90B1 (heat shock protein 90 beta family member 1)
- MT2A (metallothionein 2A)
- TPT1 (tumor protein, translationally-controlled 1)
- PTMA (prothymosin alpha)
- ASPH (aspartate beta-hydroxylase)
- FTL (ferritin light chain)
- RPLP1 (ribosomal protein lateral stalk subunit P1)
- S100A10 (S100 calcium binding protein A10)
- RPL35A (ribosomal protein L35a)
- ACTG1 (actin gamma 1)
- HSPA5 (heat shock protein family A (Hsp70) member 5)
- CAV1 (caveolin 1)
- RPS6 (ribosomal protein S6)
- THSD4 (thrombospondin type 1 domain containing 4)
- RPL34 (ribosomal protein L34)
- RPS8 (ribosomal protein S8)
- RPS25 (ribosomal protein S25)
- ANKRD12 (ankyrin repeat domain 12)
- SEC61G (SEC61 translocon subunit gamma)
- RPS24 (ribosomal protein S24)
- RPL12 (ribosomal protein L12)
- AKR1C1 (aldo-keto reductase family 1 member C1)
- RPL37A (ribosomal protein L37a)
- IER3 (immediate early response 3)
- CEACAM5 (CEA cell adhesion molecule 5)
- RPLP0 (ribosomal protein lateral stalk subunit P0)
- S100P (S100 calcium binding protein P)
- RPL19 (ribosomal protein L19)
- PTPRM (protein tyrosine phosphatase receptor type M)
- RPL31 (ribosomal protein L31)
- HSP90AA1 (heat shock protein 90 alpha family class A member 1)
- BTG1 (BTG anti-proliferation factor 1)
- RPS3 (ribosomal protein S3)
- CST3 (cystatin C)
- RPS12 (ribosomal protein S12)
- RPS27 (ribosomal protein S27)
- PABPC1 (poly(A) binding protein cytoplasmic 1)
- RPS19 (ribosomal protein S19)
- S100A6 (S100 calcium binding protein A6)
- MT1X (metallothionein 1X)
- CEACAM6 (CEA cell adhesion molecule 6)
- RPS27A (ribosomal protein S27a)
- MYL12A (myosin light chain 12A)
- H1-0 (H1.0 linker histone)
- S100A9 (S100 calcium binding protein A9)
- RPS29 (ribosomal protein S29)
- CALM1 (calmodulin 1)
- GNAS (GNAS complex locus)
- CD55 (CD55 molecule (Cromer blood group))
- RPS23 (ribosomal protein S23)
- RPS21 (ribosomal protein S21)
- CSTB (cystatin B)
- KRT7 (keratin 7)
- RPL36A (ribosomal protein L36a)
- GRAMD1B (GRAM domain containing 1B)
- CCND1 (cyclin D1)
- EIF1 (eukaryotic translation initiation factor 1)
- KRT18 (keratin 18)
- RPL36 (ribosomal protein L36)
- RPLP2 (ribosomal protein lateral stalk subunit P2)
- COXFA4L3 (cytochrome c oxidase associated subunit FA4L3)
- MORF4L2 (mortality factor 4 like 2)
- YWHAB (tyrosine 3-monooxygenase/tryptophan 5-monooxygenase activation protein beta)
- RPL26 (ribosomal protein L26)
- HLA-B (major histocompatibility complex, class I, B)
- RPS17 (ribosomal protein S17)
- RPS14 (ribosomal protein S14)
- ZMYND8 (zinc finger MYND-type containing 8)
- SLC38A1 (solute carrier family 38 member 1)
- RPL30 (ribosomal protein L30)
- PDIA3 (protein disulfide isomerase family A member 3)
- ATP1B1 (ATPase Na+/K+ transporting subunit beta 1)
- RPL5 (ribosomal protein L5)
- SLC38A2 (solute carrier family 38 member 2)
- RPL9 (ribosomal protein L9)
- IFI6 (interferon alpha inducible protein 6)
- SLC25A37 (solute carrier family 25 member 37)
- ARID4B (AT-rich interaction domain 4B)
- IMMP2L (inner mitochondrial membrane peptidase subunit 2)
- WSB1 (WD repeat and SOCS box containing 1)
- ENO1 (enolase 1)
- RPS16 (ribosomal protein S16)
- RPL37 (ribosomal protein L37)
- UQCRB (ubiquinol-cytochrome c reductase binding protein)
- SPTSSA (serine palmitoyltransferase small subunit A)
- RNF213 (ring finger protein 213)
- RPL17-C18orf32 (RPL17-C18orf32 readthrough)
- RPL28 (ribosomal protein L28)
- ATP5F1E (ATP synthase F1 subunit epsilon)
- TRIM56 (tripartite motif containing 56)
- HMGA1 (high mobility group AT-hook 1)
- NUCKS1 (nuclear casein kinase and cyclin dependent kinase substrate 1)
- TXNRD1 (thioredoxin reductase 1)
- KPNB1 (karyopherin subunit beta 1)
- CANX (calnexin)
- RPL35 (ribosomal protein L35)
- CUX1 (cut like homeobox 1)
- MAML3 (mastermind like transcriptional coactivator 3)

Set: Imiquimod (hydrochloride)_NCI-H1573
Imiquimod (hydrochloride) perturbation in NCI-H1573 cell line (Tahoe Therapeutics)
